A549 DANUSERTIB 10UM 24H
Homo sapiens, Enrichr library Sciplex Drug Perturbation Signatures 2025

Set type: genes differentially expressed after treatment with a drug or compound
Resource: https://jaspar.elixir.no/

Up-regulated or higher (499):
SLC41A2, UBA1, KDM4B, CSNK1G1, ENOX2, WNT7B, ZKSCAN1, MTDH, FAT1, MPHOSPH6, SNX29, CPPED1, ABL1, ELF3, ENC1, MICU1, ITPR2, AKR1C1, AKAP9, DRAM1, CAP1, CYFIP2, UBXN2A, CTPS2, TMEM164,
PPP3CA, CMC1, ARHGAP18, AHCY, CASTOR2, IRF2BP1, CCNI, NAP1L4, RB1CC1, IGFBP3, TACC1, NFAT5, UBE2K, HDGF, TLE5, AREG, YWHAB, PIKFYVE, SETX, ASPH, CST3, ABTB3, PLD3, UBL4A, OCIAD1,
HUWE1, ZNF75A, AXL, RPLP2, PPP6R2, ZNRF1, RTN4, GAPDH, ATP7A, TTC23, DDRGK1, NCEH1, ATOSA, DDX6, DOCK5, MFSD6, GTF2E2, AGR2, CLIP1, SEL1L3, G3BP2, ABHD2, TEAD1, ARMH1, PACSIN2,
CDHR3, EEIG1, ATP6V1F, APTX, BRAF, IGF1R, FSTL3, GLRX3, H2BC5, SCAMP3, CCND1, EYA4, ZFHX3, USP22, POF1B, MLEC, RNGTT, SFXN1, NF2, GNAI1, MARCHF6, CEMIP2, ETV6, GPC1, CCND3,
NR5A2, EMC10, PTPRJ, TAF12, NDUFAF7, PRICKLE2, DDX52, UTRN, SLMAP, ASCC3, METTL8, FBXL5, USP9X, AKAP13, TBC1D5, CENPA, MYCBP2, HSF1, SLTM, POLH, CORO1C, ERC2, CLIP2, AKR1C3, TLN1,
NEK1, CTSB, AMMECR1, CD63, MDM2, MYH9, PSMC4, SLC2A1, BCL2L1, PGPEP1, SUPT6H, EIF3M, LDAH, AKAP12, NCOA3, KIAA0319, MIB1, KRT8, ACYP2, HERC4, H2AC6, REV3L, BAX, USP15, SYNE1,
ALCAM, OSBPL3, MBD5, SERPINE1, GPX2, TTC19, MAU2, GOLPH3L, TMED2, DHCR24, EP400, AKR1C2, MVP, TSKU, EPC1, JPT1, PIK3CB, AP2B1, HECW1, DSCAM, PRAG1, MYO1B, SPINT2, DST, ADD1,
STXBP4, NUDCD1, MYOF, PTPRK, TAPBP, POLR2L, RPL37, CEP83, SLC20A1, ATXN7L1, CALM2, GULP1, SRGAP2, SLFN5, S100A11, EGFR, SQSTM1, TXNRD1, OGDH, ECHDC2, GON4L, CYB5B, SOD1, ACADVL, ADI1,
ARHGAP17, SPTBN1, HARS1, RC3H1, GCLC, DHX15, DPY19L1, ZNF652, NOMO1, ZC3H3, TARBP1, DCBLD2, NFE2L2, SEC31A, RPS6KC1, PDZD8, CEBPZOS, DGAT1, MEGF9, GCNT3, DYNLL2, SFTPA2, SUN2, CTBP2, ABCF2,
FAT3, AEBP2, TGFB2, ITSN2, ACTN4, GLIS3, TM4SF1, PRKX, UBB, PLEKHA7, CD44, NIPBL, PRRC2C, GPATCH2, XPC, FDXR, HMOX1, TNFRSF10B, CYB561A3, ARFGAP3, LRPPRC, ABLIM1, STK40, KMT2C, PRELID1,
AFF1, ATP5F1B, KYNU, LMNA, PPP1CB, ATP1B1, GALC, KIF3A, SIPA1L3, TIMM50, YWHAG, SLC4A2, NRCAM, LAPTM4B, MRTFA, RNF19A, MRTFB, PTMS, TOB1, HSPA4, RNASEK, FAM107B, TBC1D9B, UTP6, ITM2C,
RPL8, PKM, KPNA1, SQLE, CHD9, MAML3, CAPN2, FLRT3, GDF15, SNF8, ATP6V1E1, LSM14A, TNS3, CSTF3, GLTP, DGCR2, ARHGEF3, CDK6, TRIP12, DDX56, NSD1, CHMP2A, UGDH, FBXO22, ZBTB20,
CLPTM1, CUEDC1, ARRB2, SLC2A6, UBR4, GDNF, LASP1, KRT19, MYH10, LPP, ZFYVE16, TCP11L1, ARSD, PAPSS2, BTBD9, USP25, SPATS2L, WASF2, TNFRSF21, LIMD1, CAVIN1, EMC7, CTSD, SLC22A23, SMAD3,
SRGAP1, REXO2, CLU, RPL7L1, NCKAP1, CAMK1D, RPS27L, DSTN, RASEF, RGS20, ARMCX5-GPRASP2, EFNA5, SKAP2, NHP2, KRT7, SETD5, RHOC, SNX14, MKLN1, GALNT5, UBE2H, PPDPF, HEATR5A, GRID1, PALLD,
ZBTB2, SIK2, ZFAND3, CA12, ABCC1, PDE4D, DCAKD, NHERF1, PTEN, GPS2, MYADM, VCL, TFPI2, PERP, LITAF, JAK1, EIF3I, RXYLT1, EREG, ANXA2, PHF20, PIBF1, AAK1, TAF2, PRXL2A,
SHLD2, RPS4X, SPECC1, S100A6, TAGLN2, PCDHB16, KIDINS220, INTS4, COLGALT1, YBX3, MAP1B, ITM2B, BRD10, DYNC1H1, CSTPP1, TASOR2, SLC7A11, PAPPA, FGD6, MCTP1, ARID4B, TTC1, RASSF3, RASSF6, AHSA1,
LOC112694756, VTA1, LAMC1, LHFPL2, GPRC5A, LRRK2, AMBRA1, CD164, SPPL3, OPN3, SEL1L, NINJ1, PLEKHB2, QRICH1, FTO, CALM1, TXNDC12, PARD3B, PUM1, C1QBP, PGRMC2, EPB41L1, PCLO, FLNA, NTN4,
RAB10, IQGAP1, MBNL1, ENAH, USP33, ZBTB38, LTN1, APP, ETFA, GRINA, DYNLL1, EDEM2, UBQLN1, S100A10, PPP1R12A, NDUFS8, MMP7, VPS26A, RBM47, TMEM184B, AUP1, ANXA1, BICC1, ELOF1, CNNM1,
SLC38A9, TGOLN2, SRGN, CORO1B, SEPTIN9, CNIH3, RPLP1, VPS13B, TTC13, TMEM94, UCHL1, PPFIBP2, NRIP1, CADM1, RPL11, TMCC1, STAU1, RAB30, TRIM24, MIA2, ADGRG6, FLNB, GALNT1, CDPF1, VPS53,
SEMA3A, CAMK2D, PSMD14, TIGAR, ST3GAL3, EPHX1, PLEC, LRP10, TRIO, MYL6, MPG, RACK1, FBXW7, FGD4, PPA1, JUP, DAPK1, MPZL1, AIFM1, SYTL2, COMMD1, CYRIB, PUDP, B2M

Down-regulated or lower (500):
ABCC3, ADCY8, ADD3, ADNP, AFG2A, AGO2, AGO3, AKR1B10, AKT3, ALDH3B1, ANK3, ANKFY1, ANKIB1, ANKRD11, ANKRD27, ANP32A, ANP32B, ANTXR1, ANXA4, AOPEP, ARHGAP11B, ARHGAP26, ARHGDIA, ARID1B, ARIH1,
ARL15, ASAP1, ASAP2, ATAD2, ATAD5, ATG7, ATP2A2, ATP2B1, ATXN2, AUTS2, B4GALT1, BAZ1B, BCAS3, BICD1, BIRC6, BLM, BMERB1, BMPR1A, BPTF, BRCA1, BRI3BP, BRIP1, BTBD7, C5, CACNA1D,
CACNA2D1, CALR, CALU, CAPNS1, CASP8AP2, CBX5, CCAR1, CCDC138, CD151, CDC42SE2, CDH17, CDK12, CDK5RAP2, CDKAL1, CELF1, CENPF, CENPP, CEP112, CEP170, CEP192, CHD1L, CHD4, CLDN2, CLINT1, CLIP4,
CMSS1, CMTM8, CNNM2, CNTN1, CNTNAP3B, CNTRL, COL5A2, CPLX2, CPSF3, CRK, CSE1L, CSGALNACT1, CSNK1D, CTCF, CUX1, CXADR, CYP24A1, DDX10, DDX46, DENND1A, DENND5A, DFFA, DHDDS, DHX9, DIAPH2,
DIAPH3, DIP2B, DNA2, DNAJC7, DNM1, DNMT3A, DPY19L3, DUT, DYNC1LI2, EAPP, ECPAS, ECT2, EHBP1, EIF3K, EIF4EBP1, EIPR1, EML4, ENO1, ENOSF1, EPRS1, EPS8, ERBB3, ERC1, ERCC1, ERRFI1,
EVA1C, EXO1, EXOC4, EXOC6B, EXT1, EZR, FAF1, FAM168B, FAM171A1, FAM177A1, FAM222B, FANCA, FANCI, FARP1, FBL, FBXL20, FCGBP, FGB, FILIP1, FMN1, FN1, FNBP4, FNDC3B, FOSL1, FRAS1,
FRMD3, FRYL, FTH1, FTL, GABRB3, GALM, GALNT15, GCLM, GEN1, GFOD1, GINS1, GLI2, GMDS, GNB1, GPATCH8, GPBP1, GPC6, GPCPD1, GPD2, GPHN, GRAMD1A, GRAMD1B, GSPT1, GSR, GTF2IRD1,
GTPBP4, HDAC8, HDGFL3, HELLS, HELZ, HGSNAT, HIPK2, HNRNPC, HNRNPF, HNRNPU, HOMER2, HOOK3, HSP90B1, HSPA5, HSPA9, HSPD1, ID1, IFT74, IFT88, IGF2BP3, IL6ST, INO80, INTS8, INVS, IPO7,
IPO9, IQCB1, IQGAP2, IRS2, JARID2, KANK1, KANSL1, KCNT2, KIF13A, KIF18B, KIF20B, KIF23, KIFC3, KLF12, KLF5, KLHL22, KMT2A, KNTC1, KPNB1, KRT18, KRT81, LAMB1, LANCL1, LARGE1, LARP1,
LARP1B, LDHA, LDLR, LDLRAD4, LIMCH1, LMAN1, LMBR1, LPGAT1, LRP8, LTBP1, LUC7L, MACROD2, MAP3K14, MAP3K20, MAP3K3, MAP4K3, MCM4, MCM8, MCM9, MED13, MED13L, MEF2A, MEIS2, METTL16, MGAT5,
MGLL, MINK1, MKI67, MLPH, MORF4L1, MPHOSPH9, MPRIP, MSL1, MTA3, MTUS1, MUC5AC, MUC5B, MYO10, MYO1E, MZT2A, NANS, NAP1L1, NCOA1, NCOA2, NCOA7, NCOR1, NCOR2, NEDD4, NFATC2IP, NFIA,
NFIB, NHSL1, NIBAN2, NLN, NOP58, NOTCH3, NR6A1, NRDC, NRG1, NSD2, NSMCE2, NT5C2, NTRK3, NUCKS1, NUFIP2, NUMB, NUP107, NUP153, NUP205, NUP88, NUP98, PAQR5, PARD3, PARP4, PATJ,
PCBD2, PCDH9, PCGF5, PCNX1, PCSK6, PDCD6IP, PDE10A, PDE1C, PDE4B, PDE8A, PDIA3, PDIA4, PDIA6, PEX14, PHGDH, PHLPP1, PIAS1, PIGL, PIGU, PIK3C2A, PIR, PITPNA, PKP4, PLCB1, PLCE1,
PLD5, PLEKHA5, PMEPA1, PNISR, POLA1, POLE2, POLK, POLR1A, PON2, POTEF, POU2F1, PPA2, PPIB, PPP2R5E, PPP6R3, PRC1, PRKAG1, PRKAR2A, PRKCA, PRKCE, PRKCSH, PRKDC, PRRC2B, PSMD1, PTGES3,
PTGR1, PTPN12, PTPRF, PTPRM, PUM2, R3HDM1, RAD21, RAD51B, RALY, RANBP17, RAP1B, RAPH1, RARRES1, RBFOX2, RBFOX3, RBL1, RBM25, RBM3, RBM39, RBPMS, RCOR1, RFWD3, RHEB, RHPN2, RICTOR,
RMND1, RNF145, RNF213, RPAP2, RPL23A, RPL28, RPL3, RPL38, RPL6, RPL7A, RPN1, RPS11, RPS16, RPS19, RPS8, RRBP1, RRM1, RSRC1, RTTN, SAE1, SATB2, SBF2, SCMH1, SECISBP2, SENP6,
SEPTIN6, SERBP1, SERPINA2, SF3B1, SGCD, SH3D19, SH3KBP1, SH3PXD2A, SH3RF1, SHANK2, SHLD1, SKIL, SLC16A1, SLC23A1, SLC25A2, SLC35B4, SLC38A1, SLC39A11, SLC3A2, SLC7A5, SMC4, SMC6, SMURF2, SMYD3, SNAP25,
SND1, SNRNP70, SOAT1, SPATS2, SPG11, SPICE1, SRBD1, SRPK1, SSH2, ST6GAL2, STK24, SUCLG2, SUPT16H, SUZ12, SYNE2, TACC2, TAF15, TBC1D8, TBL1X, TCF7L2, TENT2, TFAP2A, TGFBI, THADA, THRAP3,
THRB, THSD4, THSD7A, TMEM245, TMOD3, TMPO, TOP2A, TOP6BL, TPM4, TRAP1, TTC28, TTC7B, TUBA1C, TUBB, TUBD1, TYW1, UBA2, UBASH3B, UBE2D2, UBE2E2, UBE2G1, UNK, URI1, USP32, USP48,
VCAN, VPS54, WAPL, WDHD1, WDR62, WIPF1, WNK1, WWC1, WWOX, WWP1, XPO1, XRN2, YWHAE, YY1AP1, ZCCHC7, ZFAND6, ZNF148, ZNF518A, ZNF609, ZNF638, ZNF704, ZNRF3, ZRANB3, ZSWIM6, ZZZ3
